# CPC013 MCF7 24H-BRD-K51683034-10.0

Organism: Homo sapiens
Source: Enrichr library LINCS L1000 Chem Pert
Set type: genes differentially expressed after treatment with a drug or compound
Resource: https://clue.io/

Up-regulated or higher (33):
PTK2B, LMO4, GNL3L, NR0B2, NUDT7, TAF1A, ADH5, PAGR1, PNP, DAPK1, USP14, RAD50, NFIB, NR0B1, UBQLN2, EXOG, HNF4A, SNCA, CRAT, SMC1A, SNHG20, DTL, NYX, ACTB, KCNJ12,
CCND2, MAPKBP1, KHSRP, PSPH, CYP2W1, KBTBD11, PTPRC, ATN1

Down-regulated or lower (17):
DNAH17, ABHD6, MOG, DBR1, CIB2, ATP9A, LAGE3, GUCY1A2, TFDP1, ATP6V1D, RAB11B, TNIP1, P2RY13, DAXX, OXA1L, BTD, PIN1
